# Ablation Glutamatergic Synapse Netring1 GSE156963 1

Organism: Homo sapiens
Source: Enrichr library RNAseq Automatic GEO Signatures Human
Set type: genes differentially expressed between conditions of a GEO RNA-seq study

Up-regulated or higher (250):
ABCB6, ABHD3, AC013461.1, ACAP3, ACBD6, ACVRL1, AFF3, AKAP17A, ALDH1A3, ALDH3A2, ALDH3B1, ANGPT1, APOL6, ARHGAP25, ARHGAP29, ARID3A, ARRDC3, ATP5MC3, ATXN1, B2M, BAHCC1, BDH2, BDKRB2, BTN3A2, C1QTNF7,
C1S, C4A, CAMK2D, CASP1, CAVIN2, CCDC102B, CCDC137, CD163L1, CD248, CD99, CDC25B, CDHR3, CEP85L, CEPT1, CIBAR1, CILP, CLGN, CNRIP1, COL4A5, COL4A6, CPED1, CPLANE1, CPQ, CRYBG3, CSF1,
CTSD, CTSK, CTTNBP2, CXCL12, CYB5R4, DDIT4, DDX3Y, DES, DHRSX, DIS3L, DNALI1, DOP1A, DPY19L2, DPY19L2P1, DPYSL2, DSEL, DUSP6, EIF1AY, EIF2AK4, EMILIN1, EMP3, ERCC4, EVI5L, EXTL3, FAH,
FAM117B, FAM171B, FAM3C, FGD6, FGFR4, FKBP11, FOXF2, FZD4, FZD7, GAB3, GALNT5, GBP2, GCLC, GEM, GLIS1, GPAT3, GPCPD1, GRK3, GSTM2, GYG2, HAND2, HERC4, HGF, HIPK2, HMGCR,
HMGN3, HOXA11, HOXD8, IDO1, IFFO1, IFI44, IFIT5, IFNAR1, IFT57, IGFBP6, IL24, IRF1, IRS1, KCTD7, KDM5D, KIF16B, KLF10, KLHL3, LAMA5, LBR, LDLR, LIG4, LRIG3, LRP1B, LRRC58,
LSM10, LTBP1, LTBP4, LUM, MAMDC2, MAN2B1, MAP2K4, MARCKS, MASP1, MATN2, MFAP4, MID1, MOCOS, MTHFR, MXRA5, MXRA5Y, NAPEPLD, NCAM2, NDUFAF8, NEO1, NFKBIA, NINL, NIPAL2, NLGN1, NLGN4Y,
NLRC5, NMNAT2, NNT, NQO2, NRP2, NUDT5, NUDT7, PARP14, PCDH18, PCDHB3, PCDHGA5, PCDHGA6, PDE1C, PDE8A, PHLDA1, PISD, PKIA, PLCE1, PLD3, PLEKHA2, PLEKHA5, PLPP3, PLSCR1, PRNP, PROCR,
PRSS23, PTGDR2, PXK, RAB31, RAB34, RAB7B, RALGPS2, RASL10B, RASL12, RFTN1, RGL4, RIOK1, RIPOR3, RP11-766F14.2, RPS4Y1, RPS6KA2, RTP4, RXYLT1, S100A10, S100A3, S100A6, SCN3A, SCP2, SDC2, SELENBP1,
SEMA4B, SEPTIN8, SERPINB6, SESTD1, SH3YL1, SHOX2, SIAE, SLC1A5, SLC23A2, SLC25A24, SLC27A3, SLC35B3, SLC46A3, SLITRK6, SMAD3, SMPDL3A, SNAI2, SNCAIP, SOAT1, SPEG, SUMO2, SYTL3, TBC1D2, TBC1D2B, TBX2,
TBXAS1, TCOF1, TCTN1, THAP2, TMEM106B, TMEM209, TMEM64, TMT1A, TNFAIP8, TNFRSF19, TNS2, TRAFD1, TRPA1, TSPAN12, TXLNGY, USP9Y, UTY, VCAM1, ZFAND3, ZFY, ZMAT3, ZNF24, ZNF302, ZNF91, ZP1

Down-regulated or lower (250):
ABCC9, ABHD4, AC009022.1, AC023908.1, ACE2, ADA2, ADAMTSL4, ADCY6, ADGRE2, ADORA1, AK5, AKAP13, AKT3, ALS2CL, AMPH, AMZ1, ANKLE2, ANKRD1, AP1G2, APBA2, ARAP2, ARL15, ARL4C, ATL1, ATP6V0E2,
AXL, B3GALNT1, BAALC, BCAR3, BEND7, BEX1, BEX4, BMF, CACHD1, CACNG8, CAMK2B, CCDC180, CCDC8, CCN1, CDH2, CELF2, CELSR2, CELSR3, CEMIP, CFAP58, CHSY3, CIMAP3, COL11A1, COL7A1, COX6B2,
CRIM1, CRIP2, CSDC2, CSF2RB, CTD-2545G14.7, CTSF, CXCL6, DAAM2, DACT3, DCHS1, DEPTOR, DIPK2A, DKK1, DPT, DPYSL4, DUSP4, EEPD1, EHF, EIF5A2, ELMOD1, EMB, EPB41, EPHA3, EPHB6, ERBB3,
EVI5, EVL, EYA4, F10, F2RL1, FAM110B, FAM13C, FAR2, FEZ1, FGD4, FGF2, FGFRL1, FN1, FNBP1L, FNDC1, FOXO1, FRMPD4, GABRA2, GADD45B, GALNT12, GAS7, GATA6, GJA5, GLP2R, GLS,
GNA14, GOLM1, GPR68, GPRASP1, GRAMD2B, GRIA1, GRIK2, HAAO, HEG1, HLA-DPA1, HLA-DPB1, HMCN1, HMGN5, HTR1D, HYI, IGF1R, IL7R, INSR, ITPKB, ITPR1, ITPRIP, KCNH1, KCNJ12, KCNJ8, KCNS3,
KCTD15, KCTD16, KIF3C, KLHL24, KRT18, LIMS1, LMCD1, LRRC15, LRRC2, LRRN3, MAFF, MAGI1, MANSC1, MAP3K9, MAP9, MAPK11, MARCHF9, MELTF, MFAP3L, MFAP5, MGP, MKX, MMP1, MT1L, MT1M,
MTSS1, MYEF2, MYO10, NACAD, NBEA, NEK7, NETO2, NFKBIZ, NRCAM, NRK, NRXN3, NTM, NUAK1, NYNRIN, PCDHGA9, PDE10A, PDK3, PFKFB4, PGM2L1, PGR, PLEKHG4B, PLXDC2, PRELP, PRKAR2B, PROK1,
PSG1, PTP4A1, PTPRF, PTPRU, RASA4, RASGRP2, REN, RERG, RGS9, RIPOR2, ROR2, RP11-20I23.1, RP11-23J9.7, RP11-43F13.1, RP11-466H18.1, RP5-1052I5.2, RUNX1, SAA1, SAA2, SAA4, SCD5, SEMA5A, SEPTIN6, SERPINB2, SESN3,
SFMBT2, SH3BGRL, SHC2, SHC3, SIRPA, SLAIN1, SLC49A3, SLC4A11, SLCO2A1, SLFN13, SLIT3, SPATA6, SPOCK1, ST6GALNAC5, STEAP1B, STK38L, STMN3, STRBP, SULF1, SUMF1, TACSTD2, TCAF1, TCIM, TGFBR1, THBS2,
THBS3, TMEM119, TMEM130, TMEM47, TMTC2, TNFRSF11B, TNNT2, TPD52L1, TRBC2, TRIM46, TSPAN11, UCN2, UNC13A, USP44, USP53, VASH1, VAT1L, VGF, VLDLR, VMP1, WDR11, XYLT1, ZMAT1, ZNF300, ZNF395

Study: GSE156963
